Flumatinib (mesylate)_NCI-H1573
Homo sapiens, Harmonizome dataset Tahoe Therapeutics Tahoe 100M Perturbation Atlas

Flumatinib (mesylate) perturbation in NCI-H1573 cell line (Tahoe Therapeutics)

Set type: drug perturbation
Association: gene-drug perturbation associations by differential expression of gene following drug perturbation
Measurement: gene expression by RNA-seq

Increased expression (100):
- HSP90B1 (heat shock protein 90 beta family member 1)
- FAM13A (family with sequence similarity 13 member A)
- MYH9 (myosin heavy chain 9)
- NAMPT (nicotinamide phosphoribosyltransferase)
- ASPH (aspartate beta-hydroxylase)
- FHIP1A (FHF complex subunit HOOK interacting protein 1A)
- ITGB1 (integrin subunit beta 1)
- MACF1 (microtubule actin crosslinking factor 1)
- HELZ (helicase with zinc finger)
- PGK1 (phosphoglycerate kinase 1)
- HYOU1 (hypoxia up-regulated 1)
- EGFR (epidermal growth factor receptor)
- GSK3B (glycogen synthase kinase 3 beta)
- KMT2E (lysine methyltransferase 2E (inactive))
- ATP13A3 (ATPase 13A3)
- SPAG9 (sperm associated antigen 9)
- UBA6 (ubiquitin like modifier activating enzyme 6)
- ELL2 (elongation factor for RNA polymerase II 2)
- TOP1 (DNA topoisomerase I)
- CSNK1A1 (casein kinase 1 alpha 1)
- VOPP1 (VOPP1 WW domain binding protein)
- ARRDC3 (arrestin domain containing 3)
- SRRM2 (serine/arginine repetitive matrix 2)
- PDE4D (phosphodiesterase 4D)
- GRAMD1B (GRAM domain containing 1B)
- ROBO1 (roundabout guidance receptor 1)
- PTPRJ (protein tyrosine phosphatase receptor type J)
- PDE8A (phosphodiesterase 8A)
- PTMA (prothymosin alpha)
- KDM6A (lysine demethylase 6A)
- TPD52 (tumor protein D52)
- DTNA (dystrobrevin alpha)
- HSPA5 (heat shock protein family A (Hsp70) member 5)
- HNRNPU (heterogeneous nuclear ribonucleoprotein U)
- PLEC (plectin)
- CES1 (carboxylesterase 1)
- FNDC3B (fibronectin type III domain containing 3B)
- LAMC2 (laminin subunit gamma 2)
- RNF145 (ring finger protein 145)
- NCKAP1 (NCK associated protein 1)
- NUP58 (nucleoporin 58)
- HSPA8 (heat shock protein family A (Hsp70) member 8)
- HSP90AB1 (heat shock protein 90 alpha family class B member 1)
- TBC1D22A (TBC1 domain family member 22A)
- ARGLU1 (arginine and glutamate rich 1)
- HSP90AA1 (heat shock protein 90 alpha family class A member 1)
- MKI67 (marker of proliferation Ki-67)
- RUNX1 (RUNX family transcription factor 1)
- ADAM17 (ADAM metallopeptidase domain 17)
- UVRAG (UV radiation resistance associated)
- MXI1 (MAX interactor 1, dimerization protein)
- CYP24A1 (cytochrome P450 family 24 subfamily A member 1)
- USP9X (ubiquitin specific peptidase 9 X-linked)
- HILPDA (hypoxia inducible lipid droplet associated)
- PYGL (glycogen phosphorylase L)
- PPP1R15A (protein phosphatase 1 regulatory subunit 15A)
- ABTB2 (ankyrin repeat and BTB domain containing 2)
- ERRFI1 (ERBB receptor feedback inhibitor 1)
- PUM2 (pumilio RNA binding family member 2)
- HNRNPA2B1 (heterogeneous nuclear ribonucleoprotein A2/B1)
- GBE1 (1,4-alpha-glucan branching enzyme 1)
- NGLY1 (N-glycanase 1)
- HIVEP2 (HIVEP zinc finger 2)
- HOOK2 (hook microtubule tethering protein 2)
- PITPNC1 (phosphatidylinositol transfer protein cytoplasmic 1)
- HNRNPA1 (heterogeneous nuclear ribonucleoprotein A1)
- RPL4 (ribosomal protein L4)
- CAPZA2 (capping actin protein of muscle Z-line subunit alpha 2)
- TFG (trafficking from ER to golgi regulator)
- RPL3 (ribosomal protein L3)
- PDIA6 (protein disulfide isomerase family A member 6)
- NDUFV2 (NADH:ubiquinone oxidoreductase core subunit V2)
- USP3 (ubiquitin specific peptidase 3)
- CUL3 (cullin 3)
- SLMAP (sarcolemma associated protein)
- SMAD3 (SMAD family member 3)
- PTPN12 (protein tyrosine phosphatase non-receptor type 12)
- HUWE1 (HECT, UBA and WWE domain containing E3 ubiquitin protein ligase 1)
- ENO1 (enolase 1)
- TM9SF3 (transmembrane 9 superfamily member 3)
- NAP1L1 (nucleosome assembly protein 1 like 1)
- ANKRD10 (ankyrin repeat domain 10)
- NFKB1 (nuclear factor kappa B subunit 1)
- YAP1 (Yes1 associated transcriptional regulator)
- SPTBN1 (spectrin beta, non-erythrocytic 1)
- INSIG2 (insulin induced gene 2)
- PTK2 (protein tyrosine kinase 2)
- KCNMA1 (potassium calcium-activated channel subfamily M alpha 1)
- PM20D1 (peptidase M20 domain containing 1)
- MREG (melanoregulin)
- GPC6 (glypican 6)
- RAP1B (RAP1B, member of RAS oncogene family)
- NPTN (neuroplastin)
- ZFC3H1 (zinc finger C3H1-type containing)
- CPE (carboxypeptidase E)
- CTNNA1 (catenin alpha 1)
- APP (amyloid beta precursor protein)
- AKAP12 (A-kinase anchoring protein 12)
- UBE2O (ubiquitin conjugating enzyme E2 O)
- ANXA5 (annexin A5)

Decreased expression (100):
GAPDH, TXNRD1, FTH1, NDRG1, ERO1A, EGR1, TMSB10, PHLDA1, GPRC5A, CD55, AKR1C1, MT2A, LOC112694756, OSMR, GCLC, FTL, TPT1, SLC7A11, IGFBP3, BTG1, ZBTB20, PATJ, ARIH1, TMTC2, CAV1,
EIF1, LMO7, MGST1, SLC38A2, EMP1, PTGS2, BLZF1, CBL, AGO2, NABP1, S100A11, RPL35A, CEACAM5, RPLP1, NR4A1, MAP1LC3B, P4HB, RPS6, KRT7, SLC16A3, ACTG1, UGDH, NCOA7, EZR, MRPS6,
STC1, ANKHD1, POTEF, CSTB, ZMYND8, FOSB, AGR2, ADGRF1, LDHA, LGALS12, B2M, S100A9, PARP14, HLA-B, CCND1, GOLGB1, UBC, LRP12, HMGA1, PER2, MT1X, GM2A, SRGAP1, SMIM14, H1-0,
RPL34, EFNA5, TNS3, FER, ARF1, ASH1L, NBEAL1, MAML3, RPS21, MGAT4C, FOSL1, SEC31A, NFKBIZ, CCNK, RAPGEF2, RPS24, HLA-A, PACS1, CEACAM6, GCLM, FOS, CST3, IER3, SERPINB1, VDAC1
